Almonertinib (hydrochloride)_hTERT-HPNE
Homo sapiens, Harmonizome dataset Tahoe Therapeutics Tahoe 100M Perturbation Atlas

Almonertinib (hydrochloride) perturbation in hTERT-HPNE cell line (Tahoe Therapeutics)

Set type: drug perturbation
Association: gene-drug perturbation associations by differential expression of gene following drug perturbation
Measurement: gene expression by RNA-seq

Increased expression (100):
NDRG1, HLA-B, MYO10, FN1, MT2A, STC1, B2M, CD44, COL6A1, TPT1, RPS12, HMGA2, TMSB10, RPL35A, HLA-A, JARID2, RPS3, RPL37A, EIF1, HSPA5, RPL9, EEF2, ERO1A, KCNMA1, IGFBP7,
ARHGAP21, SLC16A3, ZFP36L1, TFPI2, NR3C1, RPS8, HIPK2, TM4SF1, ADM, HSP90AA1, RPL17-C18orf32, RPS27, HILPDA, RPS19, CEMIP, ZSWIM6, CD55, PTMA, NFKBIA, POTEF, DNER, RPL36, P4HB, EGFR, RPS17,
VEGFA, RACK1, PLAUR, MCL1, MAGI2, COL4A1, CD59, FMNL2, NPTX1, FTL, TNFAIP3, NOTCH2, AKAP12, NT5E, RPS2, CD63, SOD2, MYH9, PSD3, HSP90AB1, WSB1, AKAP13, SGIP1, MEIS1, LDHA,
GFPT2, IL6, RAB8B, MAP1B, RPL12, RPLP0, PPFIBP1, WWTR1, RNF213, ANGPTL4, NFE2L1, FTH1, RPLP2, HUWE1, ATP13A3, RPL18, RPL31, SMYD3, YBX1, PDE10A, STC2, ITGA2, JUN, KLF6, EIF4G2

Decreased expression (100):
- COL1A1 (collagen type I alpha 1 chain)
- GAPDH (glyceraldehyde-3-phosphate dehydrogenase)
- MMP1 (matrix metallopeptidase 1)
- EMP1 (epithelial membrane protein 1)
- VIM (vimentin)
- PRKG1 (protein kinase cGMP-dependent 1)
- ADGRB3 (adhesion G protein-coupled receptor B3)
- SPARC (secreted protein acidic and cysteine rich)
- COL1A2 (collagen type I alpha 2 chain)
- NALF1 (NALCN channel auxiliary factor 1)
- CAV1 (caveolin 1)
- ACTG1 (actin gamma 1)
- CALU (calumenin)
- ZEB1 (zinc finger E-box binding homeobox 1)
- VCAN (versican)
- PPIB (peptidylprolyl isomerase B)
- ARPC2 (actin related protein 2/3 complex subunit 2)
- AHNAK (AHNAK nucleoprotein)
- RRBP1 (ribosome binding protein 1)
- SEPTIN11 (septin 11)
- TMEM165 (transmembrane protein 165)
- FBN1 (fibrillin 1)
- SEC24D (SEC24 homolog D, COPII component)
- HSP90B1 (heat shock protein 90 beta family member 1)
- CCND1 (cyclin D1)
- SERPINE1 (serpin family E member 1)
- PABPC1 (poly(A) binding protein cytoplasmic 1)
- UACA (uveal autoantigen with coiled-coil domains and ankyrin repeats)
- MMAB (metabolism of cobalamin associated B)
- STAT3 (signal transducer and activator of transcription 3)
- ITGB1 (integrin subunit beta 1)
- SEC31A (SEC31 homolog A, COPII component)
- PTPRG (protein tyrosine phosphatase receptor type G)
- ADAMTS6 (ADAM metallopeptidase with thrombospondin type 1 motif 6)
- ITGB3 (integrin subunit beta 3)
- GLG1 (golgi glycoprotein 1)
- KIAA1549L (KIAA1549 like)
- CALD1 (caldesmon 1)
- CEP95 (centrosomal protein 95)
- ANKRD28 (ankyrin repeat domain 28)
- ABI3BP (ABI family member 3 binding protein)
- FNDC3B (fibronectin type III domain containing 3B)
- TMEM263 (transmembrane protein 263)
- ELL2 (elongation factor for RNA polymerase II 2)
- PRSS23 (serine protease 23)
- VEPH1 (ventricular zone expressed PH domain containing 1)
- SSH1 (slingshot protein phosphatase 1)
- ADAMTS12 (ADAM metallopeptidase with thrombospondin type 1 motif 12)
- CCDC102B (coiled-coil domain containing 102B)
- POLR2A (RNA polymerase II subunit A)
- NBEAL1 (neurobeachin like 1)
- IKBIP (IKBKB interacting protein)
- SCLT1 (sodium channel and clathrin linker 1)
- EIF4A1 (eukaryotic translation initiation factor 4A1)
- KIF26B (kinesin family member 26B)
- DIRAS3 (DIRAS family GTPase 3)
- LIMS1 (LIM zinc finger domain containing 1)
- CAPZA1 (capping actin protein of muscle Z-line subunit alpha 1)
- ACTR2 (actin related protein 2)
- BRAF (B-Raf proto-oncogene, serine/threonine kinase)
- PDE4B (phosphodiesterase 4B)
- MED13L (mediator complex subunit 13L)
- RAI14 (retinoic acid induced 14)
- DEK (DEK proto-oncogene)
- ZBTB20 (zinc finger and BTB domain containing 20)
- ANXA2 (annexin A2)
- DDR2 (discoidin domain receptor tyrosine kinase 2)
- CHSY1 (chondroitin sulfate synthase 1)
- PRRX1 (paired related homeobox 1)
- RBMX (RNA binding motif protein X-linked)
- SRGN (serglycin)
- GNAQ (G protein subunit alpha q)
- NEDD4 (NEDD4 E3 ubiquitin protein ligase)
- WDR26 (WD repeat domain 26)
- PXDN (peroxidasin)
- PDIA3 (protein disulfide isomerase family A member 3)
- ANO10 (anoctamin 10)
- CREB3L1 (cAMP responsive element binding protein 3 like 1)
- FUS (FUS DNA/RNA binding protein)
- RBMS3 (RNA binding motif single stranded interacting protein 3)
- CRADD (CARD and death domain containing adaptor protein)
- ASCC3 (activating signal cointegrator 1 complex subunit 3)
- REV3L (REV3 like, DNA directed polymerase zeta catalytic subunit)
- MMP12 (matrix metallopeptidase 12)
- G2E3 (G2/M-phase specific E3 ubiquitin protein ligase)
- BAALC (BAALC binder of MAP3K1 and KLF4)
- TAX1BP1 (Tax1 binding protein 1)
- CAVIN1 (caveolae associated protein 1)
- DIAPH2 (diaphanous related formin 2)
- APOLD1 (apolipoprotein L domain containing 1)
- GFPT1 (glutamine--fructose-6-phosphate transaminase 1)
- CDH13 (cadherin 13)
- CRK (CRK proto-oncogene, adaptor protein)
- CLIC4 (CLIC family member 4)
- PAFAH1B1 (platelet activating factor acetylhydrolase 1b regulatory subunit 1)
- TNPO1 (transportin 1)
- PTGS2 (prostaglandin-endoperoxide synthase 2)
- TRIP12 (thyroid hormone receptor interactor 12)
- PLOD2 (procollagen-lysine,2-oxoglutarate 5-dioxygenase 2)
- IQGAP1 (IQ motif containing GTPase activating protein 1)
